# RAB5B

Organism: Homo sapiens
Source: CM4AI KOLF21J CRISPRi Gene Perturbation Atlas, Harmonizome

Up-regulated genes (228):
AADACL3, ACOT1, ADAMTSL2, ADGRE2, ADRA2A, ADRB2, AGBL1, AGXT2, AIDA, AKR1B15, ANGEL2, ANKRD46, AP3M1, APOA5, APOC2, APOL6, AQP1, ARL17B, ASGR2, AVP, B3GNT2, B3GNT6, C11orf91, C9orf50, CAMK2B,
CAMP, CARHSP1, CAV1, CBFB, CBX6, CCDC190, CCNG1, CD300LF, CDC23, CEL, CERS6, CFAP141, CFAP97D2, CH25H, CHRDL2, CLDN2, CLEC1A, CLEC5A, CLRN1, CMTM5, COL11A2, COL27A1, COX7B2, CPLX1, CPSF4L,
CRTAM, CSF1R, CST11, CSTL1, CYP4A22, DCST1, DDX53, DEF6, DMP1, DNASE1L2, DRC5, DUSP29, DUSP9, DVL2, EEF1B2, EFCAB3, EGFLAM, EIF2AK1, ELFN2, ENDOU, ENTPD8, ERMN, EXO1, FAAP24, FAM131C,
FAM156B, FAM81B, FAM9B, FBXO40, FER, FGF7, FGFBP2, FKBP8, FMO2, FNDC5, FUT5, GBA3, GLUD2, GNG13, GSTK1, GZMM, H1-6, H2BC17, HAPLN4, HBG2, HKDC1, HLA-DQA2, HMX1, HPGDS, HRH3,
HSD17B10, HSD17B2, IGSF10, IL1B, IL21R, IL26, IL36G, IL6, ITGAM, KCNF1, KCNK15, KCNN4, KIF21A, KLHL35, LAMB4, LAMTOR3, LHFPL7, LIPJ, LOC124900192, LPA, LPO, LRRC71, LRTM2, LSM1, LYZ,
MAG, MAP1LC3C, MAPK11, MEFV, MS4A12, MS4A4A, MTG1, MUC5B, MUC7, MYH7, NAPSA, NAT9, NDUFA13, NKX6-1, NKX6-2, NPIPA7, OR13A1, OR2AT4, OR2B6, OR2J2, OR51I2, OR51Q1, OR56A4, OR5V1, OSR2,
PAX7, PCDHB1, PCDHGB1, PENK, PF4V1, PHACTR3, PLEK, PMP2, PNMA5, POMC, POU2AF1, POU4F1, PPP1R3C, PRSS41, PTGDS, PTTG1, RAD21L1, RFX6, RHCG, RIPPLY2, RMI1, RPA4, RPLP0, RRAD, RSPH4A,
S100A1, SAMD11, SASH3, SCNN1G, SCRT1, SFXN3, SGCA, SGCD, SIGLEC5, SIX6, SLC11A1, SLC34A1, SLC39A12, SLC44A2, SLC5A7, SLC6A17, SLC9A3, SP5, SPACA5, SPATA22, SSTR5, ST6GALNAC2, SUPT16H, TAS2R3, TBATA,
TCHH, TEX101, TMEM161B, TMEM177, TMEM184A, TMEM45A, TMPRSS13, TNFRSF11B, TNFSF15, TPTE, TRPM2, TSLP, TTLL2, TULP3, UTS2, UTS2R, VIT, VSIG8, WNK1, YIPF3, YY1AP1, ZNF285, ZNF503, ZNF556, ZNF593OS,
ZNF703, ZNF831, ZNF99
